# NDUFA11

Organism: Homo sapiens
Source: CM4AI KOLF21J CRISPRi Gene Perturbation Atlas, Harmonizome

Up-regulated genes (262):
ZNF324B, ARR3, OR2J3, ACKR5, C8orf48, STK11, OR9K2, FNDC1, AQR, TUBB2A, OR8B8, SLC22A6, VSX2, PRR15L, TPRX1, CATIP, SUSD2, RESF1, DYNLT4, ALOXE3, EEF1A1, KCNE4, PCDHGB5, UBAC1, NHERF4,
KL, PLAAT3, RASSF10, MCCD1, ATG2A, ITPK1, LY6G6C, RPL19, RPL7A, COMMD4, TBCC, FNDC8, OR10A6, PCCA, GRIN3A, ORC4, IL18BP, OLIG3, C17orf107, FKBP1C, FRMPD1, ALKBH7, HMOX1, BOD1L2, DAO,
ZNF81, NKD2, LRRC15, RPL12, PFN1, SLC36A1, SERTM2, ESYT2, ZSCAN23, PDILT, ABCF3, MS4A13, NIFK, NEUROD2, HCRT, GMEB1, PRSS22, CALR3, ABHD16B, HAGHL, LDHB, ZNF585A, IGFALS, LTB4R2, HUS1,
KCNJ15, KMT2D, CCDC83, RPL32, CCDC158, C11orf96, HNF4A, RPL27, VIT, CCDC102B, POP1, CEACAM21, CLDN16, RPL30, RAD51AP2, BRI3, LTF, IRAG2, ZNF541, VEGFA, SPRR1B, RPS25, MAP3K20, ASAH2, ANKRD50,
SOX14, RBX1, IER3IP1, GPR62, RPL35A, RPL26, IL33, SLC25A33, GALR3, REEP5, DBNDD2, DKC1, CSAG3, SERPINC1, SFTPB, SIDT1, PSG8, SLC22A3, TREH, AMPD1, BARHL1, TMEM204, MEF2D, NAT2, EPX,
AKR1C2, LEMD2, TEX53, LDHC, DNASE2B, SHKBP1, BTD, AQP1, RPS3A, HCRTR2, CTSE, XRCC4, TMUB2, DRC7, LRG1, GIMAP4, CD200R1L, SHE, SERF2, MOSMO, CPO, TEX26, DLX2, CRYGA, PRDM12,
RPS28, TEX38, MYO1G, B3GNT4, TBC1D26, GOT1L1, PCDHA8, NUDT7, S100G, AKAIN1, GPR37L1, LRRK2, PLK1, LOC124904542, C1GALT1C1L, NAPA, RXFP2, ZNF564, CPA2, LOXL4, IRX1, PFDN2, PDGFRB, SAR1A, IL27RA,
RHEX, FAM229B, TNFRSF18, NOX3, PCDHAC1, FXR2, STMND1, LMOD2, ZNF679, KCNRG, PSMB5, DACT1, MIA, SMCO1, NDUFA8, SLC25A6, CATSPERH, ASIP, OR56B2, CYBB, SUN3, CENPVL3, RBM26, ABHD16A, TERF2IP,
KLRD1, GPR55, MBOAT7, SRGN, NR0B1, LRRC38, ORC5, ANKRD20A1, EPRS1, CLEC1A, CALHM3, GDF10, ZC3H12D, LAMB3, KLHL34, VIM, TAS2R13, COLGALT1, CEP295NL, POTEI, COX5A, STARD9, MR1, UGP2, PARPBP,
PCDHAC2, BSND, RNF39, OR51L1, FAM107A, SPDYC, PTK6, GATAD1, HSPD1, RPS15A, CCT8, ANKRD30A, LRRC32, TSPAN7, TBC1D10A, PRM1, RNF222, GOLGA6B, GNRHR, APOBEC4, OR52N5, ACTG1, MAGEC3, TMEM106B, ABCA4,
COX6B1, EARS2, CD160, ACTL10, LMNTD1, SGO2, RPL9, HBA1, MAG, HTD2, BAMBI, CHRNA10
